# Lidocaine (hydrochloride)_HEC-1-A

Organism: Homo sapiens
Source: Harmonizome dataset Tahoe Therapeutics Tahoe 100M Perturbation Atlas
Set type: drug perturbation
Association: gene-drug perturbation associations by differential expression of gene following drug perturbation
Measurement: gene expression by RNA-seq

Lidocaine (hydrochloride) perturbation in HEC-1-A cell line (Tahoe Therapeutics)

Increased expression (100):
GAPDH, ALCAM, ITGB8, DCBLD2, ACTG1, MYH9, SVIL, SMAD3, TXNRD1, ASPH, APP, ENO1, TOP2A, KRT7, PAX8, TMSB4X, HSP90AA1, SNX9, MKI67, WWC1, FLNA, ANLN, LOC112694756, SQSTM1, YWHAZ,
ANXA1, VCL, ACTN4, ECT2, SIPA1L3, FLNB, H1-4, PKM, OSBPL10, FTL, TJP1, LDHA, TRIO, NRIP1, HSP90AB1, AHNAK, ANXA2, NEDD4L, H1-0, RUNX1, PABPC1, HNRNPA2B1, DSG2, CREB5, CCND1,
MACROD2, SSH2, P4HA1, ZSWIM6, SPTAN1, HIVEP2, YBX1, MACF1, LPP, HSPD1, TBL1XR1, CALM2, PLEC, NFAT5, ABTB2, PRKDC, MYOF, HNRNPU, RPL19, RNF213, ATP1B1, MACC1, KDM3A, DPP4, NPEPPS,
UBC, RHOA, TEAD1, EREG, CLTC, IQGAP1, B2M, TKT, IGF2BP2, UPP1, ARL6IP1, CTNNA1, SPTBN1, ARHGAP29, NCEH1, ATXN1, TPM4, CENPF, ABCC3, DLG1, HSPA8, DSPP, SYNE2, SMC4, TUBB4B

Decreased expression (100):
- MT2A (metallothionein 2A)
- TMSB10 (thymosin beta 10)
- NDRG1 (N-myc downstream regulated 1)
- HSPA5 (heat shock protein family A (Hsp70) member 5)
- RPLP2 (ribosomal protein lateral stalk subunit P2)
- PDIA5 (protein disulfide isomerase family A member 5)
- HMGA1 (high mobility group AT-hook 1)
- P4HB (prolyl 4-hydroxylase subunit beta)
- RPL31 (ribosomal protein L31)
- RAD51B (RAD51 paralog B)
- RPS12 (ribosomal protein S12)
- RPL9 (ribosomal protein L9)
- AKAP9 (A-kinase anchoring protein 9)
- COX6C (cytochrome c oxidase subunit 6C)
- ANKRD11 (ankyrin repeat domain 11)
- DNAJC3 (DnaJ heat shock protein family (Hsp40) member C3)
- RPS21 (ribosomal protein S21)
- ENO2 (enolase 2)
- IARS1 (isoleucyl-tRNA synthetase 1)
- TNIK (TRAF2 and NCK interacting kinase)
- SHANK2 (SH3 and multiple ankyrin repeat domains 2)
- FNIP1 (folliculin interacting protein 1)
- TBCA (tubulin folding cofactor A)
- RBM25 (RNA binding motif protein 25)
- PTMA (prothymosin alpha)
- TTC3 (tetratricopeptide repeat domain 3)
- ANK2 (ankyrin 2)
- SH3TC2 (SH3 domain and tetratricopeptide repeats 2)
- SLC7A11 (solute carrier family 7 member 11)
- WDR43 (WD repeat domain 43)
- TMX3 (thioredoxin related transmembrane protein 3)
- PTGS1 (prostaglandin-endoperoxide synthase 1)
- ARHGEF38 (Rho guanine nucleotide exchange factor 38)
- NDEL1 (nudE neurodevelopment protein 1 like 1)
- PRKCE (protein kinase C epsilon)
- TCAIM (T cell activation inhibitor, mitochondrial)
- PHLDB2 (pleckstrin homology like domain family B member 2)
- SLC16A3 (solute carrier family 16 member 3)
- RPTOR (regulatory associated protein of MTOR complex 1)
- TINAGL1 (tubulointerstitial nephritis antigen like 1)
- NKD1 (NKD inhibitor of Wnt signaling pathway 1)
- ENOSF1 (enolase superfamily member 1)
- MON2 (MON2 regulator of endosome-to-Golgi trafficking)
- NIBAN1 (niban apoptosis regulator 1)
- RPS17 (ribosomal protein S17)
- PTEN (phosphatase and tensin homolog)
- RPL36AL (ribosomal protein L36a like)
- RPS3 (ribosomal protein S3)
- PPIA (peptidylprolyl isomerase A)
- PPP1R13L (protein phosphatase 1 regulatory subunit 13 like)
- SEC24D (SEC24 homolog D, COPII component)
- NAALADL2 (N-acetylated alpha-linked acidic dipeptidase like 2)
- BEX3 (brain expressed X-linked 3)
- SLC33A1 (solute carrier family 33 member 1)
- RAB10 (RAB10, member RAS oncogene family)
- AP3D1 (adaptor related protein complex 3 subunit delta 1)
- RBMS3 (RNA binding motif single stranded interacting protein 3)
- CMSS1 (cms1 ribosomal small subunit homolog)
- GARS1 (glycyl-tRNA synthetase 1)
- TMED3 (transmembrane p24 trafficking protein 3)
- NABP1 (nucleic acid binding protein 1)
- THSD7A (thrombospondin type 1 domain containing 7A)
- ANKUB1 (ankyrin repeat and ubiquitin domain containing 1)
- TAPBP (TAP binding protein)
- UBL5 (ubiquitin like 5)
- NCOR2 (nuclear receptor corepressor 2)
- SURF4 (surfeit 4)
- GPC5 (glypican 5)
- MALT1 (MALT1 paracaspase)
- FAM114A1 (family with sequence similarity 114 member A1)
- RPS19 (ribosomal protein S19)
- TMEM165 (transmembrane protein 165)
- XPNPEP3 (X-prolyl aminopeptidase 3)
- MAML2 (mastermind like transcriptional coactivator 2)
- HNRNPD (heterogeneous nuclear ribonucleoprotein D)
- NSUN6 (NOP2/Sun RNA methyltransferase 6)
- NDUFAF2 (NADH:ubiquinone oxidoreductase complex assembly factor 2)
- ZNF248 (zinc finger protein 248)
- RAB5A (RAB5A, member RAS oncogene family)
- PGM3 (phosphoglucomutase 3)
- RPS29 (ribosomal protein S29)
- ZBTB7A (zinc finger and BTB domain containing 7A)
- RPL21 (ribosomal protein L21)
- INSIG2 (insulin induced gene 2)
- UBL3 (ubiquitin like 3)
- DMGDH (dimethylglycine dehydrogenase)
- ADAM32 (ADAM metallopeptidase domain 32)
- RPS14 (ribosomal protein S14)
- NAV3 (neuron navigator 3)
- DTWD2 (DTW motif tRNA-uridine aminocarboxypropyltransferase 2)
- VEGFA (vascular endothelial growth factor A)
- LARP1B (La ribonucleoprotein 1B)
- NSRP1 (nuclear speckle splicing regulatory protein 1)
- RRBP1 (ribosome binding protein 1)
- TMEM144 (transmembrane protein 144)
- RALGAPA2 (Ral GTPase activating protein catalytic subunit alpha 2)
- STC2 (stanniocalcin 2)
- CENPK (centromere protein K)
- SRSF6 (serine and arginine rich splicing factor 6)
- ZNF841 (zinc finger protein 841)
